Organism: Homo sapiens
Source: Enrichr library RNAseq Automatic GEO Signatures Human
Set type: genes differentially expressed between conditions of a GEO RNA-seq study

Up-regulated or higher (250):
PMVK, FABP5P7, ITGB1P1, NME1-NME2, MT-ATP8, COMMD3-BMI1, CTC-435M10.3, ATP2B1, ZDHHC9, CTU2, NACC1, PBDC1, AGRN, MTRNR2L4, LY6G5C, RPL17-C18orf32, ACTL6A, FNDC10, RGS13, ADRA1D, DPM2, WDR54, RNF126, NR2F6, GYPE,
AC127070.1, RILP, DHDDS, FICD, ZBTB9, POC1B-GALNT4, ANKHD1-EIF4EBP3, GORASP2, TICAM1, TMEM179B, NOSTRIN, TCEAL4, MTRNR2L10, MRPL28, NAT1, MAP3K6, TECR, DMAC1, RP11-1113L8.6, MAP2K4P1, SAFB2, ANKRD20A4P, CDK12, LSM10, MEF2D,
H2AC19, HGH1, SRCAP, ERAL1, RP11-321N4.5, GPS2, SSNA1, AHDC1, H3C11, ZDHHC1, MT-ND6, SHROOM1, CAMTA2, ATP13A1, RP11-424C20.2, REC114, PKNOX2, CITED2, RFTN1P1, HNRNPH3, TSPAN7, SLC75A1, RP1-152L7.5, MSH5-SAPCD1, MTRNR2L13,
DPY19L2P3, AL513412.1, TNFSF12, NUDT16, RTL8A, ALG3, GPKOW, CUEDC2, ANKRD30BL, KMT2B, TBCA, CTD-3138B18.4, HDAC5, MRPS21, CIBAR2, GATB, PDLIM7, FCRLA, LRRK1, PLAG1, CFAP20, SCN7A, MORN2, LBH, NXT1,
POLR3K, AP000275.65, YIF1B, RP11-872D17.8, TEK, CBFA2T3, CLPTM1, TRIM26, TAF4, BCL9L, AC026248.1, CUX1, PELP1, TAF3, PRPS2, AL109923.1, LMF2, CTD-2319I12.10, CTAGE4, TULP3, LAPTM4B, MT-ND4L, HIVEP1, NCBP2AS2, AK6,
GON7, BPGM, ATIC, PRR14, CNOT4, POP7, MCUB, AC138517.6, TTN, AC005943.2, GDI1, MT-ND1, CLCN5, SCG2, PFAS, NPIPA5, ARPC4-TTLL3, PLK4, NFU1, TEC, HIRA, INTS15, SLC31A2, MRPL1, MTND2P28,
PDCD2L, ZFPM1, GMDS, TMEM51, MTATP6P1, SMAD1, MT-ND2, NCKIPSD, CTDNEP1, PLXNA3, ACP2, NSMF, CDK5, C1orf35, ATRAID, FXN, PEAK3, CSF1, TRIB1, NCDN, TMEM208, YJU2, TOB2, MTF1, RP11-777B9.5,
LSM12P1, RTL8C, CDKN2C, SCAF1, CHMP4A, GJA1, MAP10, PHLDA2, EBAG9, MNT, SMIM11, CCDC107, ATP6V0C, RRS1, LRTM3, CNPY3, ZPLD1, CTC-432M15.3, RP11-244H3.4, IL4I1, H2AC12, CENPN, THOC6, CHAC1, TLR9,
NSDHL, PSKH1, BET1L, DCXR, MRPL41, CTD-2370N5.3, PYROXD1, TMEM186, TMEM109, H4C6, VAC14, ZER1, GAR1, ZSWIM9, FLVCR2, IL32, DCPS, TET2, GGA3, CCL4, TMEM223, DDT, SRP14, HSPE1-MOB4, PTPMT1,
AC069368.3, RP11-577H5.5, ZNF709, L1CAM, AMELX, ATG4A, C17orf107, PPDPF, MSRB1, TMEM201, RBBP9, DDX11L1, DDX28, RIMBP3B, DRD2, KCTD11, MTHFS, TRIM11, ECH1, NR4A1, FAM3C, NOP14, KCNJ1, RTEL1-TNFRSF6B, GABRP

Down-regulated or lower (250):
ABCA17P, ABHD17B, AC002429.5, AC004980.9, AC007790.4, AC079807.3, ADCK5, AGAP4, AK3P3, ALDH7A1, ANKRD16, ANKS3, ANO9, AP000295.9, AP003068.18, AP004289.1, AP004290.1, AP006285.1, AP006285.2, APOF, ARGFXP2, ASPN, BCAM, BMP8B, BNIP3P42,
BRF1, BRICD5, C1orf146, C6orf132, CAB39L, CATSPER2P1, CCNYL2, CCT4P2, CCT6A3P, CDH17, CENPE, CEP72, CEP76, CFAP119, CFAP92, CHGB, CIBAR1, CLCN2, CLEC1B, CLGN, CLN8, CNTNAP1, CSRP2, CTC-559E9.6, CTD-2192J16.22,
CTD-2583A14.10, CTD-2666L21.2, CYB5R2, CYP2B7P, DCAF13P3, DCC, DCUN1D2, DDHD2, DEPDC1B, DNAJC5B, DPF1, DRC3, DSTNP1, DYRK4, EPB42, ERCC4, ESCO2, ETFBKMT, FAM30C, FAXC, FCF1P7, FLT1, FSBP, FUT1, GAPDHP72,
GCNT7, GEMIN2, GFOD2, GNA14, GOLGA6L4, GPR132, GPR82, GSDMB, GTF2IP1, GTF2IP12, H3P6, H4C15, HACL1, HECW2, HEXD, HYAL1, IFFO1, IFT22, INSYN1, ITIH5, KB-1980E6.2, KCNAB3, KCTD6, KLB, KLHL29,
KSR2, LIX1, LRRC74BNL, LYSMD4, M1AP, MAP3K9, MARK2P8, MARVELD3, MEIOC, METTL22, MLLT10P1, MLLT3, MMP7, MSANTD2, MSS51, MUTYH, MYO18A, NDRG4, NECTIN4-AS1, NEK2, NNMT, NPEPL1, NPHP3-ACAD11, NPM1P26, NRG4,
NSUN5P2, ODCP, OGN, OPRL1, OR51E2, PACS2, PAK3, PALS2, PAPLN, PAQR6, PARD6B, PATL2, PCDH9, PCDHA10, PDHB, PDPK2P, PELI3, PICK1, PIGB, PIGH, PIPOX, PKD2L2, PLA2G2D, PLCE1, PLD6,
PNPT1P1, POLN, POMT1, POU5F1P5, PPP1R16A, PRH1-PRR4, PROM2, PRRG4, PTH2R, RAD51AP1, RFWD3, RGS9BP, RHBDL2, RIGI, RIPOR2, RLBP1, RMI2, RNFT2, RP11-111M22.2, RP11-15J10.8, RP11-288K12.1, RP11-290H9.2, RP11-294O2.1, RP11-295P9.13, RP11-2C24.9,
RP11-317B17.4, RP11-493G17.4, RP11-497H16.7, RP11-552F3.12, RP11-566K11.2, RP11-608O8.2, RP11-631M6.3, RP11-64D22.1, RP11-6B6.3, RP3-472M2.2, RP4-635E18.9, RP5-1187M17.10, RP5-1198O20.5, RPL10AP1, RPS11P5, SANBR, SAXO4, SENP3-EIF4A1, SEPTIN14, SERPINB10, SETD4, SFXN5, SGSM1, SKP2, SLC16A2,
SLC22A5, SLC28A2, SLC35G5, SLC52A1, SLX1B, SMYD4, SNX24, SOX6, SPON1, SPSB3, ST20-MTHFS, SWT1, TACC2, THUMPD2, TIGD7, TMC4, TMEM143, TMEM67, TMEM78, TMPRSS4, TRAPPC2, TRIM58, TTC39A, USB1, USHBP1,
VCPKMT, VMA12, VSTM4, WASH3P, WDR31, WDR73, WFDC1, WHAMMP2, XKR4, YPEL1, ZBED8, ZBTB26, ZC2HC1C, ZFP91-CNTF, ZMYM6, ZNF101P2, ZNF136, ZNF230, ZNF25, ZNF337, ZNF350, ZNF566, ZNF578, ZNF662, ZNF76

Gene set: Transcriptomic Peripheral Blood-Derived Mast GSE125887 1
Study: GSE125887
